Organism: Homo sapiens
Source: Harmonizome dataset LINCS L1000 CMAP Chemical Perturbation Consensus Signatures
Set type: small molecule perturbation
Association: gene-small molecule associations by differential expression of gene following small molecule perturbation
Measurement: gene expression by L1000 assay

Increased expression (288):
INSL5, LAMA3, IL3RA, PJA1, PYY, PKD1L1-AS1, ADH1B, C3orf52, TBXA2R, SLC6A11, AQP8, CELA2B, MS4A12, FLAD1, CLDN8, PNLIPRP2, MAP1LC3C, GFER, CBFA2T3, ZNF132, TTPAL, TPH1, PLAAT2, LSM2, HRH2,
GATC, WDR76, PLA2G1B, CFAP70, POLH, FLT3, MMP28, STAP2, STON1, ZNF493, EXD3, LILRA4, DHRS7B, AIPL1, PLCXD1, UTS2, CST3, GPS1, UBTD1, CELA2A, RBPJL, KCNK10, METTL2B, ADGRF1, PIWIL2,
GJA8, CYP2W1, CRACDL, JUN, FAM174C, SLC2A1, DAD1, VRTN, PNMT, RPLP2, SLC67A1-AS, PEAK1, OASL, ILF2, CCNJL, CYB5B, MRPL52, ANKRD1, AP4S1, MAPK13, HUNK, LSM4, NDUFAF5, AKAP4, BEND5,
PARD6A, CD177, CA4, C1orf56, ELAC1, KCNJ5, C12orf43, TRPC2, OR2H2, ETV3, MRGBP, CDH22, OR1F2P, PAFAH1B2, MPDU1, TRMT61A, USB1, INKA2, ERGIC3, EIF2B2, SPIB, SERPINB13, AP5S1, GNL3L, CRYBB2,
SHB, NABP2, ZNF639, STXBP2, NXPE3, DDOST, PRMT5, PLA2G10, LRRC42, HNF4A, SLC18A1, AKIRIN1, GATB, MAP2K5, PKD2L1, ABCA11P, CES1P1, SOCS7, KRT3, GUCA2B, THBS1, CARTPT, ADRB3, TOX4, TIMM50,
ARFIP2, TSR3, TDRD1, EFNB1, COMMD4, SOX15, MORN1, DCXR, RFX2, R3HCC1, OPA3, CYP17A1, PDE6G, GP5, TCL1A, RAB3IL1, BICDL1, GKN1, NPY1R, NPY2R, TFAP4, PRSS1, KDELR1, PSKH1, FARSA,
EPO, RARRES2, C11orf21, ZBTB44, TAS2R4, COPZ2, SNRNP40, KIF1C, LY6D, CENPX, NRXN1, CZIB, ADRA2B, SUGCT, ZNF79, GINS4, MRPS11, CRYGD, XRCC3, MANF, OR3A2, MED18, ADAM17, APOBEC3F, TRMO,
SLPI, EIF5, METTL8, JAM2, NEDD8, TRIM5, JPT1, ADIRF, LRRC41, CUEDC2, GCG, CLDN9, DSPP, MBD5, SYTL2, KITLG, P2RY14, CASS4, GNAI1, PGCKA1, ERG, POU3F4, TBX10, KCNJ15, SLC15A2,
DMC1, KRT37, EXOSC1, PHAF1, EIF4EBP1, MRPS12, PHC3, IER3IP1, TMC7, TESC, IGF2-AS, PDZK1, POLD2, IL18, WARS2, ABHD14A, PRELID3A, ADH1C, GADD45GIP1, NXPE4, SMIM2, GPALPP1, IFNAR2, PDE6A, SERPINI2,
LIPF, CCT4, RBMXL2, WDR1, HBS1L, LOC100130331, DOK4, PSPH, TAAR5, FAAP24, CLPP, EPCAM, CA2, PDCD2, NTSR1, CHMP6, NDUFC1, KLHL28, KLK1, FBXO2, CCL2, SLC50A1, BAHCC1, CCDC85C, DSN1,
MYBPC3, ARL14, RAD51B, TRH, BCORL1, SLC30A10, INS, DMRT1, WFDC8, PROC, NEURL1, ZNF362, PTGES2, TEX11, SMAGP, ANKRD53, GLTP, GP2, CCL18, ZNF197, POMC, ADCYAP1R1, TOM1L2, CTSE, C1QBP,
ATP8B3, ABHD5, SYCP1, TASL, CALR, EXOSC7, MCOLN3, PTCD2, ADAM3A, GTPBP3, PLPPR3, OR10H1, CDK4

Decreased expression (232):
HSP90B2P, CENPF, ITGB5, STK25, SUN1, CD247, SDCBP, DCT, UBL3, ERBB3, CBR1, CENPE, CCR1, IK, MAP3K4, TBC1D12, NSUN5, ZAP70, PRDM13, NSUN5P1, PEX1, PICALM, NEK2, ARHGAP6, NID2,
RAB6A, RANBP2, KATNIP, ZNF451, TNMD, DOCK9, CD14, ATAT1, NINL, POMT1, THUMPD1, PRP4K, EPB41L2, PLXND1, TPD52, NAGA, CD3D, BTN3A2, APBA2, COBL, KAZN, ZBED4, MICU2, FMR1, SYNE1,
ARHGEF12, TENM1, PPFIBP2, LRTM1, SLC6A1, SLC7A7, TPX2, CAPN10, PIKFYVE, MYL4, FARP2, DYNC2H1, TKTL1, SOX13, GLYR1, ICE1, SYNGR1, ITSN2, FOLH1B, CD46, PASK, NFE2L3, CDK19, PMEL, ERCC6L,
NTS, NUP50, TPPP3, COL5A2, LARP4, BMX, HERC1, CTAG2, BLTP3B, FSTL1, SF3B1, TPR, CD3E, ADAM23, STK38L, FOXI1, BTAF1, FAM184A, SEPTIN2, ZRSR2, NONO, ZNF83, PNISR, ADARB1, CD2AP,
RESF1, ZNF532, SRGN, PLCB4, SSB, CLDN4, AKAP9, NLRP2, TTN, RPGR, BTN3A1, ACTR3B, TUG1, MBNL1, API5, MYO6, PHF3, DDAH1, AP3M2, CD4, CEP55, FAM13A, EIF4A2, CLPX, TWF1,
TFAP2A, KDM7A, UBXN4, WDR19, PANK3, IMMT, DNAH9, ASPM, OSBPL8, IQSEC1, TTLL1, SYF2, BRD8, YTHDF3, SGSM3, SEC24B, BASP1, YTHDC2, ANK3, KCNIP1, FNBP1, CNOT6, SHTN1, TYW1, MCUB,
NAXD, CHODL, RUNX3, ATP6AP2, MED14, BTN3A3, APBB3, ST13, DCAF8, JMJD1C, ANKZF1, MIOS, FAF1, PIGB, AKAP11, PIK3CA, CTSL, NR0B1, NARS1, TECTA, ACO2, RRP8, RMND5A, EFHD1, ECT2,
EPB41L5, KAT2B, RAB11A, CCSER2, NMRK1, CLEC4M, ADGRG6, ZNF672, FBXL7, RHBDF1, THBS4, APOBEC1, CCDC28A, KLRB1, TMCO6, PI4KA, EPHB3, PLA1A, ULK2, IGFBP5, NUP153, TUBB1, GRAMD1B, DOCK10, LINC00574,
TOMM70, FAM8A1, SIN3B, ACSL3, DMXL1, RSRP1, MAN1C1, RASA1, KRT81, ITPK1, MFAP3L, DST, TTC3, TROAP, COL1A1, PRR5, SGCD, RBPJ, KIF11, EPS15, MPL, ENO3, HS3ST3A1, GIMAP4, COL6A2,
CHN2, SEMA3A, FNBP4, COL1A2, KLF11, CUL3, C2CD5

Set: BRD-K49042040
